# Bosentan (hydrate)_LS 180

Organism: Homo sapiens
Source: Harmonizome dataset Tahoe Therapeutics Tahoe 100M Perturbation Atlas
Set type: drug perturbation
Association: gene-drug perturbation associations by differential expression of gene following drug perturbation
Measurement: gene expression by RNA-seq

Bosentan (hydrate) perturbation in LS 180 cell line (Tahoe Therapeutics)

Increased expression (100):
HSPA5, HSP90B1, HSP90AB1, NPM1, FAM13A, PTMA, PRELID2, CCNY, MED13L, WAC, ENO1, HNRNPA2B1, TPT1, EREG, HNRNPH1, KDM3A, HSP90AA1, RBM39, GBE1, ERO1A, RNF145, ZNF292, TRA2A, DSPP, AHNAK,
CALR, PPP2R2A, HSPD1, UACA, NAP1L1, BZW1, ERRFI1, RLF, TFG, CD2AP, EIF3A, EEF1A1, HSPA8, ZMYM2, FXR1, RAB1A, EIF4B, BNIP3, FNBP1L, BTBD9, RAD21, CENPF, YTHDC1, TRIO, RPS12,
CALM2, ZFAND3, RIOK3, NAMPT, CNOT2, PDZD8, USP3, PGK1, RBPJ, SF3B1, TFRC, KIF5B, TMSB4X, TPD52, PDIA4, NUP58, TNKS, YWHAE, YME1L1, NCKAP1, LCORL, HMGB2, MXI1, TOP2B, CANX,
EWSR1, TM9SF3, PUM1, RPL4, SUCO, SERINC1, ADAM17, HELZ, HNRNPA3, LRRC1, FHIP1A, SMARCA5, UBQLN1, CALCOCO2, GNAQ, LDHA, SREK1, AFDN, MDM2, RYBP, DHX15, TES, EGLN1, WSB1, HNRNPDL

Decreased expression (100):
- GAPDH (glyceraldehyde-3-phosphate dehydrogenase)
- MUC6 (mucin 6, oligomeric mucus/gel-forming (gene/pseudogene))
- TNS4 (tensin 4)
- SLC12A2 (solute carrier family 12 member 2)
- FAT1 (FAT atypical cadherin 1)
- CD55 (CD55 molecule (Cromer blood group))
- CEMIP (cell migration inducing hyaluronidase 1)
- SLC7A11 (solute carrier family 7 member 11)
- ANXA2 (annexin A2)
- ITGA6 (integrin subunit alpha 6)
- FTH1 (ferritin heavy chain 1)
- MYO1E (myosin IE)
- PHLDA1 (pleckstrin homology like domain family A member 1)
- MUC5AC (mucin 5AC, oligomeric mucus/gel-forming)
- ABHD2 (abhydrolase domain containing 2, acylglycerol lipase)
- PABPC1 (poly(A) binding protein cytoplasmic 1)
- CADPS (calcium dependent secretion activator)
- ACTN4 (actinin alpha 4)
- RNF43 (ring finger protein 43)
- TRIM2 (tripartite motif containing 2)
- PRSS3 (serine protease 3)
- LOC112694756 (uncharaterized LOC112694756)
- ANTXR2 (ANTXR cell adhesion molecule 2)
- PKM (pyruvate kinase M1/2)
- NDRG1 (N-myc downstream regulated 1)
- CALB1 (calbindin 1)
- TMSB10 (thymosin beta 10)
- LMO7 (LIM domain 7)
- ITGB4 (integrin subunit beta 4)
- VCL (vinculin)
- GMDS (GDP-mannose 4,6-dehydratase)
- KLF3 (KLF transcription factor 3)
- GPHN (gephyrin)
- EGR1 (early growth response 1)
- HMGA1 (high mobility group AT-hook 1)
- PDLIM5 (PDZ and LIM domain 5)
- POLR2A (RNA polymerase II subunit A)
- POTEF (POTE ankyrin domain family member F)
- SOX9 (SRY-box transcription factor 9)
- MUC17 (mucin 17, cell surface associated)
- FHL2 (four and a half LIM domains 2)
- MUC5B (mucin 5B, oligomeric mucus/gel-forming)
- CD44 (CD44 molecule (IN blood group))
- NOSTRIN (nitric oxide synthase trafficking)
- PATJ (PATJ crumbs cell polarity complex component)
- PRAG1 (PEAK1 related, kinase-activating pseudokinase 1)
- RAB10 (RAB10, member RAS oncogene family)
- BCL2L1 (BCL2 like 1)
- TGFBR2 (transforming growth factor beta receptor 2)
- GCC2 (GRIP and coiled-coil domain containing 2)
- NALF1 (NALCN channel auxiliary factor 1)
- PPARG (peroxisome proliferator activated receptor gamma)
- CEMIP2 (cell migration inducing hyaluronidase 2)
- SLC2A1 (solute carrier family 2 member 1)
- P4HB (prolyl 4-hydroxylase subunit beta)
- SEPTIN9 (septin 9)
- LOC102724023 (glutamine amidotransferase class 1 domain containing 3B)
- ITGA2 (integrin subunit alpha 2)
- SPTBN1 (spectrin beta, non-erythrocytic 1)
- SH3D19 (SH3 domain containing 19)
- TMEM45B (transmembrane protein 45B)
- POF1B (POF1B actin binding protein)
- EXT1 (exostosin glycosyltransferase 1)
- FOXO1 (forkhead box O1)
- JUP (junction plakoglobin)
- ACTG1 (actin gamma 1)
- NCEH1 (neutral cholesterol ester hydrolase 1)
- WWC1 (WW and C2 domain containing 1)
- ITPR2 (inositol 1,4,5-trisphosphate receptor type 2)
- ANKRD17 (ankyrin repeat domain 17)
- PKP2 (plakophilin 2)
- MICAL2 (microtubule associated monooxygenase, calponin and LIM domain containing 2)
- CMIP (c-Maf inducing protein)
- VMP1 (vacuole membrane protein 1)
- LAMA4 (laminin subunit alpha 4)
- MED13 (mediator complex subunit 13)
- PTPRE (protein tyrosine phosphatase receptor type E)
- WASF2 (WASP family member 2)
- EEF2 (eukaryotic translation elongation factor 2)
- SLCO1B3 (solute carrier organic anion transporter family member 1B3)
- TACC2 (transforming acidic coiled-coil containing protein 2)
- CLTC (clathrin heavy chain)
- KIAA1217 (KIAA1217)
- JMJD1C (jumonji domain containing 1C)
- EPHA2 (EPH receptor A2)
- FOXP1 (forkhead box P1)
- BAIAP2L1 (BAR/IMD domain containing adaptor protein 2 like 1)
- ARF4 (ARF GTPase 4)
- CDH17 (cadherin 17)
- BRD2 (bromodomain containing 2)
- EPHB2 (EPH receptor B2)
- FLNB (filamin B)
- PTBP3 (polypyrimidine tract binding protein 3)
- FTL (ferritin light chain)
- FOSL1 (FOS like 1, AP-1 transcription factor subunit)
- PPP3CA (protein phosphatase 3 catalytic subunit alpha)
- KDM7A (lysine demethylase 7A)
- MAP4 (microtubule associated protein 4)
- PFN1 (profilin 1)
- NFIA (nuclear factor I A)
